Organism: Mus musculus
Source: Enrichr library RNAseq Automatic GEO Signatures Mouse
Set type: genes differentially expressed between conditions of a GEO RNA-seq study

Up-regulated or higher (250):
9030619P08Rik A1bg Abca3 Abcb1a Abcd2 Abhd2 Acad9 Acnat2 Acot3 Acot4 Acss3 Adh1 Afm Agt Agtr1a Agxt Ahsg Akr1d1 Aldh1b1 Aldh3b3 Apcs Apoc3 Apom Ar As3mt
Asah1 Atp6v0d2 Atp8a1 Axl BC025446 BC089597 Bche C1qa C1qc C3 Ca2 Cables1 Camk1d Cbr1 Ccl9 Ccnd1 Cd1d1 Cdo1 Cers6 Ces1b Ces1c Cfp Chic1 Clasp2 Colec10
Ctps2 Ctsb Ctsc Ctss Cux2 Cyp17a1 Cyp2a22 Cyp2a4 Cyp2b10 Cyp2b13 Cyp2b9 Cyp2c37 Cyp2c38 Cyp2c39 Cyp2c40 Cyp2c68 Cyp2c69 Cyp2g1 Cyp39a1 Cyp3a41a Cyp3a44 Cyp4a10 Cyp4a14 Cyp4f14 Dcaf6
Dcn Ddx60 Dhrs7 Dpp4 Dpys Echdc3 Eci3 Ehhadh Eif2s3x Emp2 Enpep Enpp1 Esr1 Evc F13b F7 Fau Fgl1 Fmo1 Fmo2 Fmo3 Fmo4 Fut8 Gas6 Gbp10
Gbp2 Gbp3 Gbp6 Gbp7 Gbp9 Glrx3 Gm26992 Gpat3 Grn Gsto1 Gstt3 Gypc H2-D1 H2-T22 H2-T23 Habp2 Hacl1 Hamp2 Hao2 Herc6 Hexb Hpd Hpgd Hycc1 Ifi204
Ifi44 Ifit1 Ifit2 Ifit3 Igfals Igtp Iigp1 Ildr2 Irgm2 Itga6 Itih2 Itih4 Kcnq3 Klhl13 Lipa Lipc Lratd2 Ly6a Ly6e Ly75 Lyz2 Man2b2 Maob Mat1a Mbl2
Mertk Mgst3 Mmd2 Mme Mpc1 Mpc2 Mt1 Mup18 Naip2 Ncald Ncmap Ndrg1 Nipal1 Npc2 Nqo1 Nrn1 Nrp2 Nt5e Ntrk2 Oas1a Papss2 Parp14 Pcp4l1 Pcsk5 Pak1
Pla1a Plaat3 Pon1 Prlr Prom1 Psmb10 Psmb8 Pter Qpct Rcn2 Rfk Rida Rnf170-ps Rsph4a Rtn4 Samd9l Scpep1 Sdc1 Selenop Serpina3m Serpina6 Serpinb1a Serpinb8 Aig1 Sgk3
Sh2d4a Slc16a12 Slc16a5 Slc16a7 Slc17a1 Slc17a4 Slc22a26 Slc22a27 Slco1a4 Slfn5 Slfn8 Sp140 Spp2 Srgap3 St3gal6 St6gal1 Stat1 Sult1a1 Sult1d1 Sult3a1 Sult3a2 Sybu Tafa2 Tapbp Tcf24
Tcn2 Tenm3 Tgtp1 Tm6sf2 Tmem98 Tmsb4x Tnik Trim12c Trim24 Trim30a Trim30d Ttc21b Txndc16 Uba7 Ugt1a1 Ugt1a5 Ugt1a9 Ugt2b37 Usp18 Vldlr Vnn3 Vsig4 Zbed4-ps2 Zbp1 Zfp820

Down-regulated or lower (250):
Aatk, Abcb10, Abcg2, Acadsb, Acbd5, Acox1, Acox2, Adh6-ps1, Ahcyl2, Akr7a5, Alas2, Aox1, Aox3, Ap3s1, Aqp4, Arl1, Arl6ip1, Arsa, BC021767, Bet1, Blvrb, Brap, C6, C8a, C8b,
C9, Ca3, Cadm4, Capn8, Carmil1, Cat, Ces1e, Ces2a, Ces2c, Ces3a, Cfhr4, Chdh, Chpt1, Clic5, Clstn3, Cmah, Cmpk1, Cmtm6, Col27a1, Col5a3, Comt, Coq7, Cox19, Cspg5, Scp2,
Cul2, Cxadr, Cyp2d9, Cyp2f2, Cyp2u1, Cyp4a12a, Cyp4a12b, Cyp4v3, Cyp7b1, Ddx3y, Dpy19l1, Dpy19l3, Dst, Dus1l, Dynll2, Echdc2, Eif2s3y, Elovl3, Enpp2, Enpp3, Ephx2, Erlin1, Ero1b, Etfbkmt, Etnk1,
Eva1a, F2r, Fbxw9, Fermt2, Fgfr1, Fitm1, Fkbp11, Fmo5, Ftcd, Gapdhrt, Gde1, Ghr, Glo1, Glyat, Gm14443, GM20390, Gm4956, Gpc1, Gpd1, Grhpr, Gstp1, Gstp2, Gsr, H6pd, Hao1,
Hc, Hddc3, Hdlbp, Hes6, Hook1, Hprt1, Hsd17b12, Hsd17b13, Hsd17b4, Hsd3b2, Hsd3b3, Hsd3b5, Igf2r, Ikbkg, Il1rap, Iscu, Kdm5d, Keg1, Klhdc10, Klhl2, Lactb, Lactb2, Lama3, Lap3, Ldah,
Ldhd, Lrig1, Map1lc3a, Map2k2, Mars1, Mcm10, Mettl26, Mgst1, Mindy3, Mmp15, Mttp, Mug1, Mup-ps19, Mup11, Mup12, Mup14, Mup17, Mup20, Mup21, Mup3, Mup7, Mup8, Mup9, Myef2, Naa30,
Nat8, Nat8f5, Ncam2, Nek2, Nek6, Nme1, Nox4, Nudt7, Ociad2, Paqr7, Pard3b, Pdhx, Pdilt, Pgam1, Phyh, Pim1, Pla2g6, Pnpla7, Polb, Rbp4, Ppp1r9a, Prdx5, Prpf6, Psme4, Rab1a,
Rad23b, Rarres1, Rassf3, Rnf11, Rps16, Scamp1, Scara5, Scarb2, Sdr9c7, Sec22b, Selenbp2, Serp1, Serpina12, Serpina1c, Serpina1e, Serpina3k, Serpina4-ps1, Serpina7, Serpine2, Sgpp1, Simc1, Slc11a2, Slc15a5, Slc17a8, Slc22a28,
Slc22a30, Mup1, Slc35e3, Slc41a2, Slc49a4, Slco1a1, Snap47, Spint2, Spryd7, Srd5a1, Srpra, Stbd1, Susd4, Tcaim, Tdo2, Timm9, Tm9sf3, Tmed9, Tmem19, Tmem243, Tmem260, Tmx4, Tpmt, Trhde, Trip4,
Tsku, Ttc39c, Ttyh2, Txndc5, Ugdh, Ugt1a6a, Ugt1a6b, Ugt2b1, Ugt2b35, Ugt2b38, Ugt2b5, Unc13b, Usp10, Uty, Vcl, Vkorc1l1, Vmp1, Zfp1003, Zfp141, Zfp445, Zfp979, Zfp982, Zfp992, Zfp993, Zkscan3

Gene list: Intergenerational Consequences Gene-Environment Rdna GSE72607 1
Study: GSE72607
